Gene set: Lidocaine (hydrochloride)_MIA PaCa-2
Species: Homo sapiens
Database: Harmonizome dataset Tahoe Therapeutics Tahoe 100M Perturbation Atlas
Description: Lidocaine (hydrochloride) perturbation in MIA PaCa-2 cell line (Tahoe Therapeutics)
Set type: drug perturbation
Association: gene-drug perturbation associations by differential expression of gene following drug perturbation
Measurement: gene expression by RNA-seq

Increased expression (100):
- PSD3 (pleckstrin and Sec7 domain containing 3)
- DST (dystonin)
- WWTR1 (WW domain containing transcription regulator 1)
- MACF1 (microtubule actin crosslinking factor 1)
- BCAR3 (BCAR3 adaptor protein, NSP family member)
- ZBTB38 (zinc finger and BTB domain containing 38)
- FMNL2 (formin like 2)
- LOC112694756 (uncharaterized LOC112694756)
- RUNX1 (RUNX family transcription factor 1)
- CAPRIN2 (caprin family member 2)
- EZR (ezrin)
- ERRFI1 (ERBB receptor feedback inhibitor 1)
- SMURF2 (SMAD specific E3 ubiquitin protein ligase 2)
- NPAS2 (neuronal PAS domain protein 2)
- HSP90AB1 (heat shock protein 90 alpha family class B member 1)
- ASAP1 (ArfGAP with SH3 domain, ankyrin repeat and PH domain 1)
- PLEC (plectin)
- RERE (arginine-glutamic acid dipeptide repeats)
- RCOR1 (REST corepressor 1)
- HSP90AA1 (heat shock protein 90 alpha family class A member 1)
- MYH9 (myosin heavy chain 9)
- ATP2B4 (ATPase plasma membrane Ca2+ transporting 4)
- RPL3 (ribosomal protein L3)
- USP34 (ubiquitin specific peptidase 34)
- EEF2 (eukaryotic translation elongation factor 2)
- TRIO (trio Rho guanine nucleotide exchange factor)
- CFLAR (CASP8 and FADD like apoptosis regulator)
- ZSWIM6 (zinc finger SWIM-type containing 6)
- NCEH1 (neutral cholesterol ester hydrolase 1)
- MYOF (myoferlin)
- MB21D2 (Mab-21 domain containing 2)
- GPRC5A (G protein-coupled receptor class C group 5 member A)
- SMAD3 (SMAD family member 3)
- CMIP (c-Maf inducing protein)
- IGF2BP2 (insulin like growth factor 2 mRNA binding protein 2)
- SERPINB9 (serpin family B member 9)
- TM4SF1 (transmembrane 4 L six family member 1)
- ASAP2 (ArfGAP with SH3 domain, ankyrin repeat and PH domain 2)
- ZDHHC14 (zDHHC palmitoyltransferase 14)
- OGT (O-linked N-acetylglucosamine (GlcNAc) transferase)
- DYNC1H1 (dynein cytoplasmic 1 heavy chain 1)
- ATP1B3 (ATPase Na+/K+ transporting subunit beta 3)
- RPS18 (ribosomal protein S18)
- PLK2 (polo like kinase 2)
- HOMER1 (homer scaffold protein 1)
- TRIP12 (thyroid hormone receptor interactor 12)
- DOCK1 (dedicator of cytokinesis 1)
- DNAJB6 (DnaJ heat shock protein family (Hsp40) member B6)
- PPFIA4 (PPFI scaffold protein A4)
- RABGEF1 (RAB guanine nucleotide exchange factor 1)
- EIF4G3 (eukaryotic translation initiation factor 4 gamma 3)
- EIF4G1 (eukaryotic translation initiation factor 4 gamma 1)
- SPTAN1 (spectrin alpha, non-erythrocytic 1)
- ADGRG6 (adhesion G protein-coupled receptor G6)
- SPAG9 (sperm associated antigen 9)
- HSPA8 (heat shock protein family A (Hsp70) member 8)
- GBE1 (1,4-alpha-glucan branching enzyme 1)
- KRT18 (keratin 18)
- ZFAND3 (zinc finger AN1-type containing 3)
- HIVEP3 (HIVEP zinc finger 3)
- FER (FER tyrosine kinase)
- PPIA (peptidylprolyl isomerase A)
- HNRNPH1 (heterogeneous nuclear ribonucleoprotein H1)
- NAV2 (neuron navigator 2)
- SPTBN1 (spectrin beta, non-erythrocytic 1)
- TOP1 (DNA topoisomerase I)
- PYGB (glycogen phosphorylase B)
- LYST (lysosomal trafficking regulator)
- SAMD4A (sterile alpha motif domain containing 4A)
- EIF4H (eukaryotic translation initiation factor 4H)
- HIVEP1 (HIVEP zinc finger 1)
- MGAT5 (alpha-1,6-mannosylglycoprotein 6-beta-N-acetylglucosaminyltransferase)
- CXCL8 (C-X-C motif chemokine ligand 8)
- RAPH1 (Ras association (RalGDS/AF-6) and pleckstrin homology domains 1)
- GATAD2A (GATA zinc finger domain containing 2A)
- SLC38A2 (solute carrier family 38 member 2)
- KTN1 (kinectin 1)
- IQCJ-SCHIP1 (IQCJ-SCHIP1 readthrough)
- USP11 (ubiquitin specific peptidase 11)
- IGF2BP3 (insulin like growth factor 2 mRNA binding protein 3)
- LOXL2 (lysyl oxidase like 2)
- DNER (delta/notch like EGF repeat containing)
- MOK (MOK protein kinase)
- HDLBP (high density lipoprotein binding protein)
- CLIP2 (CAP-Gly domain containing linker protein 2)
- AHNAK (AHNAK nucleoprotein)
- ZC3H11A (zinc finger CCCH-type containing 11A)
- DPYSL2 (dihydropyrimidinase like 2)
- RGS4 (regulator of G protein signaling 4)
- GLS2 (glutaminase 2)
- AREG (amphiregulin)
- ETS1 (ETS proto-oncogene 1, transcription factor)
- MCTP1 (multiple C2 and transmembrane domain containing 1)
- BRD2 (bromodomain containing 2)
- YWHAG (tyrosine 3-monooxygenase/tryptophan 5-monooxygenase activation protein gamma)
- EEF1A1 (eukaryotic translation elongation factor 1 alpha 1)
- VEGFC (vascular endothelial growth factor C)
- DDX5 (DEAD-box helicase 5)
- INTS6 (integrator complex subunit 6)
- ERC1 (ELKS/RAB6-interacting/CAST family member 1)

Decreased expression (100):
VIM, PTMA, TMSB10, SEMA3A, HSP90B1, HLA-B, CANX, HSPA5, RIGI, WARS1, RPL35A, GAPDH, STAT1, UBC, SCD, RPL12, RPS27A, IFIH1, IFIT3, TPT1, HMGA1, IL1RAPL1, ZFP36L1, SERPINE1, FTL,
MT1E, ENO1, B2M, RASSF8, NAMPT, ZC3HAV1, PMP22, TP63, IFITM1, RPS8, DPH6, DLG1, SP100, MARCHF6, PABPC1, FTH1, RPL26, ANKRD12, LDHA, RACK1, CALR, KPNB1, NPM1, S100A6, NPEPPS,
RAB27B, SYNCRIP, TOMM20, BRWD1, LMAN1, INPP4B, ALDH7A1, RPS21, SLC25A37, HLA-A, RPL34, RPL9, KHDRBS1, VDAC1, PIK3C2A, BCKDHB, HLA-E, KDM3A, PLEKHA4, ZRANB2, RB1CC1, NR2F1, RPS28, CFDP1, CFAP299,
IFITM3, IFIT2, RPS14, RPL36A, CNOT2, CCDC91, RBPJ, NFAT5, MYL12A, MBNL2, SMCHD1, VPS35, ERO1A, PGK1, PDIA5, SLC25A36, WDR43, ISG15, GOLGA4, ARL4C, WDR45B, THOC2, XPO1, S100A9, SNX6
